Organism: Homo sapiens
Source: Harmonizome dataset LINCS L1000 CMAP Chemical Perturbation Consensus Signatures
Set type: small molecule perturbation
Association: gene-small molecule associations by differential expression of gene following small molecule perturbation
Measurement: gene expression by L1000 assay

Increased expression (210):
DHRS2, EDN1, EFNB1, CA7, UTP3, HIVEP2, SDK2, RHOB, TOP2A, POU3F2, MAP1S, CDR2L, ZNF696, F2R, PAQR6, MAPK8IP3, TPM2, IGSF9B, SPARC, DNTT, PLIN3, ALS2CL, SEPTIN10, SOSTDC1, YWHAB,
GABRD, EPB41L2, PEG10, PRR5L, SAMD4A, MYO15A, KRT20, ARVCF, SLC8B1, TTLL3, IFT57, BAZ1A, TCF7, EPPK1, ZIM2, PNMA2, LRRFIP1, ADGRB3, CHRNG, SYPL1, DOC2B, RB1, GPA33, RUSC2, LOC202181,
EIF3M, CDC50A, CALD1, BLCAP, MEG3, CCNC, INPP5A, PALLD, FUBP1, HIF3A, SLC5A5, RAB11FIP3, KLF6, CHSY1, PGRMC1, VGF, RPS6KA1, SDHA, TCF21, RAB40B, ZC2HC1A, LLGL2, MYL9, GPR20, DMWD,
SAMD4B, COLQ, RAPGEF5, CCNA2, AKAP12, MAB21L2, ZMIZ1, DDAH1, PLSCR4, MCM2, ELP6, UCKL1, ARL14, PLIN4, PIEZO1, NHERF4, RASA3, ICOSLG, ADAM15, NAA15, INHBA, CYP3A5, MFSD12, KCTD12, SGCE,
TCAP, NOC2L, MAP3K13, NDRG4, AGER, JUN, CYP2W1, SPEG, PKP2, DCAF13, SDC2, ZNF205, EIF2S1, GNL3, VSTM4, FCER2, RAD21, GREM1, PHOX2B, GNB2, HHEX, TELO2, SV2A, SAMD14, PDGFB,
INE1, HAPLN1, PLK3, CACTIN, PTPRB, SRSF5, SERPINE1, CCL24, SLBP, CYTH4, SOX4, FCHO1, GRIN2C, F2RL1, CFAP20, RHOT2, CEBPE, RAB11FIP1, FRMD4A, ACE2, SFSWAP, SDHAP1, DYNC1I2, RNF11, RAB31,
LIPG, SULT4A1, CCT8L2, ZNF706, VIP, SNAI1, BAALC, ARHGAP29, DOCK3, CD1A, DTX2, STARD8, IMPG2, SPHK1, SF3B1, PLAGL1, RIOK3, TINAGL1, USP36, EMILIN1, ASIC4, GIT1, GDPD5, IGF2BP2, DPF3,
CDH2, PTPRE, ACTG2, ANKRD11, COL4A1, IER3, B3GNT3, RNASET2, CD1B, HNRNPK, ACYP1, SFRP1, NEUROD6, TPM1, TSC22D4, SLC25A32, CCL17, GATA6, TOM1L2, MOAP1, NOVA2, LRRC37A3, EDN2, ARMC7, ADAM9,
EFNA3, MDH2, CLCN2, LIMCH1, SIN3B, RSRP1, CLIC4, TPM4, CLASRP, ETS1

Decreased expression (268):
HAX1, NIT2, SHMT2, AARS1, RMND5B, PPM1H, ATP2C1, HSPA1L, PCBD1, ZNF532, RABGGTA, RBM23, CASC3, C2orf42, XPOT, UBE2C, ASCC1, ADGRV1, KCND1, DNASE1L1, PEX19, KLHL12, PIGV, SLC11A2, NIBAN1,
GOLGA1, ZNF132, ADAM28, PSMD4, PMF1, APTX, HDDC2, OGFOD3, STATH, MLPH, UBE2D4, SLC35B1, RWDD2B, FKBP4, ST7, YARS1, INTS9, ZDHHC4, TMEM258, BCL2L13, TRIM68, PTTG3P, TTC4, STYXL1, LANCL2,
POLR3C, ARFGAP2, XBP1, PCYT1B, AVEN, PI4KB, GYG2, PPIE, STAMBP, RAB27B, TNFRSF9, NUDCD3, STX6, TEC, DCTN5, VPS35L, BRS3, UTS2, NBAS, CCDC88C, SPAG7, FBXO7, COA3, RABL3, OARD1,
ANKRD13C-DT, ZNF208, GATA1, PPP1R11, AP3S2, ANKRD40, PRUNE1, POMZP3, PTPN22, TIMELESS, COPZ1, NSD1, BCAS3, RBMX, NIPSNAP1, MSRB2, PLEKHA5, FBXO22, AIM2, REPS2, CCT4, IL26, PSEN2, HMGCL, SETDB1,
GOSR2, TMEM39A, THNSL2, BEX3, SLC12A6, SLC7A11, SNAPC5, PRSS16, CCPG1, ZNF35, VPS41, FAM149B1, PCK2, LSM2, SMARCAL1, ZNF391, DERL2, TATDN2, DUSP22, ATP6V0E1, SAMM50, TECPR2, ENTPD3, CD8B, PDZK1,
BPIFA1, S100A4, MYL5, LGALS8, DECR1, ARG2, DNPH1, SSR2, UPF3B, HSPA1A, VPS72, TRAF3, RERGL, WFDC2, SRD5A3, FYCO1, LXN, ACP2, ALDH1A1, SARS1, RNF187, GAD1, TLR6, ST8SIA3, SERPINH1,
ZNF134, DXO, PRCP, NCF4, JAK2, PSME3, KEAP1, IL12RB2, RIT2, MED8, MYO3A, MDC1, PSMB10, GABRA3, DKK4, JTB, ARAF, DESI1, MRPL48, KBTBD4, THOC5, SHOX2, SLC15A2, CDC14B, CYB5R1,
FKBP10, SELP, HPS4, BTD, UROD, FAM204A, EPHX1, SPX, RTF2, EGFL6, MYG1, EPHX3, ALX1, IDI2-AS1, AKR1C2, MARS1, HSPA6, STX17, GDAP2, GZMB, AARSD1, VPS50, SKIC2, IDO1, G6PC3,
TMX2, PTPN4, PAAF1, E2F6, C1orf50, KRT13, RFPL2, ALG6, TTLL1, ZNF606, CSN1S1, KMO, ADGRG2, APOL6, TRIB3, GNPDA1, RHOQ, TRPV5, ZBTB3, PDLIM1, CACYBP, DGKB, SPR, HADHA, HSPB8,
CYP7B1, DDI2, AGA, SCRN1, NFU1, BABAM2, SLC25A11, WDR41, DNAJC16, NTS, FBXW4, STAT6, LYRM1, PRKG2, GGPS1, YOD1, RCC1L, ING3, RPS6KC1, IFNG, PSMB7, OLFML2B, ULK4, MPDU1, ZNF329,
SCRN3, C14orf93, KIAA0232, USP21, ARB2A, FANCG, TFR2, ANGEL2, GPR18, HARS2, MRPL11, MARK1, TMEM214, SLAMF7, GK3, RRAGB, APOO, PLAA

Gene list: phenothrin
